Organism: Homo sapiens
Source: Enrichr library LINCS L1000 Chem Pert
Set type: genes differentially expressed after treatment with a drug or compound
Resource: https://clue.io/

Up-regulated or higher (81):
- HBB (hemoglobin subunit beta)
- TNK2 (tyrosine kinase non receptor 2)
- BHLHE40 (basic helix-loop-helix family member e40)
- ZNF10 (zinc finger protein 10)
- ADH5 (alcohol dehydrogenase 5 (class III), chi polypeptide)
- CTF1 (cardiotrophin 1)
- CYP2W1 (cytochrome P450 family 2 subfamily W member 1)
- CYP2R1 (cytochrome P450 family 2 subfamily R member 1)
- HDGFL3 (HDGF like 3)
- IKBKB (inhibitor of nuclear factor kappa B kinase subunit beta)
- H2BC8 (H2B clustered histone 8)
- NOTCH1 (notch receptor 1)
- UTP14A (UTP14A small subunit processome component)
- HADH (hydroxyacyl-CoA dehydrogenase)
- PATJ (PATJ crumbs cell polarity complex component)
- COQ8A (coenzyme Q8A)
- ATP6V0E1 (ATPase H+ transporting V0 subunit e1)
- DEFB1 (defensin beta 1)
- CST8 (cystatin 8)
- COL11A1 (collagen type XI alpha 1 chain)
- OGFOD1 (2-oxoglutarate and iron dependent oxygenase domain containing 1)
- CASP6 (caspase 6)
- BICD2 (BICD cargo adaptor 2)
- IL27RA (interleukin 27 receptor subunit alpha)
- CNOT7 (CCR4-NOT transcription complex subunit 7)
- ARHGAP32 (Rho GTPase activating protein 32)
- COPZ2 (coat protein complex I subunit zeta 2)
- LSM14A (LSM14A mRNA processing body assembly factor)
- ERLIN1 (ER lipid raft associated 1)
- MARS1 (methionyl-tRNA synthetase 1)
- ARHGAP28 (Rho GTPase activating protein 28)
- DGCR6L (DiGeorge syndrome critical region gene 6 like)
- GRM4 (glutamate metabotropic receptor 4)
- C5 (complement C5)
- DSP (desmoplakin)
- CDH3 (cadherin 3)
- CTTN (cortactin)
- C2CD5 (C2 calcium dependent domain containing 5)
- MNAT1 (MNAT1 component of CDK activating kinase)
- WASHC3 (WASH complex subunit 3)
- CDHR1 (cadherin related family member 1)
- ANXA2P1 (annexin A2 pseudogene 1)
- ALDH3A2 (aldehyde dehydrogenase 3 family member A2)
- CCR3 (C-C motif chemokine receptor 3)
- CYP39A1 (cytochrome P450 family 39 subfamily A member 1)
- RPA2 (replication protein A2)
- ALG12 (ALG12 alpha-1,6-mannosyltransferase)
- CCDC144A (coiled-coil domain containing 144A)
- IPO9 (importin 9)
- AAGAB (alpha and gamma adaptin binding protein)
- ANXA2P2 (annexin A2 pseudogene 2)
- MAGOHB (mago homolog B, exon junction complex subunit)
- RHOV (ras homolog family member V)
- ELK4 (ETS transcription factor ELK4)
- CYP2C9 (cytochrome P450 family 2 subfamily C member 9)
- ATRAID (all-trans retinoic acid induced differentiation factor)
- ARID4B (AT-rich interaction domain 4B)
- FOXI1 (forkhead box I1)
- KDM4A (lysine demethylase 4A)
- RAB11FIP2 (RAB11 family interacting protein 2)
- MAMLD1 (mastermind like domain containing 1)
- TNFRSF11B (TNF receptor superfamily member 11b)
- CTSE (cathepsin E)
- CCR9 (C-C motif chemokine receptor 9)
- CAD (carbamoyl-phosphate synthetase 2, aspartate transcarbamylase, and dihydroorotase)
- AMDHD2 (amidohydrolase domain containing 2)
- ASRGL1 (asparaginase and isoaspartyl peptidase 1)
- MEAK7 (MTOR associated protein MEAK7)
- GRID2 (glutamate ionotropic receptor delta type subunit 2)
- PODNL1 (podocan like 1)
- EPOR (erythropoietin receptor)
- ABI2 (abl interactor 2)
- DNMT1 (DNA methyltransferase 1)
- NPHP4 (nephrocystin 4)
- FBXL12 (F-box and leucine rich repeat protein 12)
- PARD3 (par-3 family cell polarity regulator)
- ITFG2 (integrin alpha FG-GAP repeat containing 2)
- TAPBPL (TAP binding protein like)
- SFRP1 (secreted frizzled related protein 1)
- PTK2B (protein tyrosine kinase 2 beta)
- CCL25 (C-C motif chemokine ligand 25)

Down-regulated or lower (46):
- DYRK1B (dual specificity tyrosine phosphorylation regulated kinase 1B)
- HPCAL4 (hippocalcin like 4)
- CACNA1I (calcium voltage-gated channel subunit alpha1 I)
- CRIPT (CXXC repeat containing interactor of PDZ3 domain)
- SPX (spexin hormone)
- CYP1A1 (cytochrome P450 family 1 subfamily A member 1)
- CHD7 (chromodomain helicase DNA binding protein 7)
- SEC22B (SEC22 homolog B, vesicle trafficking protein)
- DNTTIP2 (deoxynucleotidyltransferase terminal interacting protein 2)
- YRDC (yrdC N6-threonylcarbamoyltransferase domain containing)
- HLA-DRA (major histocompatibility complex, class II, DR alpha)
- STX1A (syntaxin 1A)
- DPY19L4 (dpy-19 like 4)
- EAF2 (ELL associated factor 2)
- PFKL (phosphofructokinase, liver type)
- EIF4B (eukaryotic translation initiation factor 4B)
- CCDC92 (coiled-coil domain containing 92)
- RTN2 (reticulon 2)
- ADGRE5 (adhesion G protein-coupled receptor E5)
- GOLGB1 (golgin B1)
- CYLC1 (cylicin 1)
- RNH1 (ribonuclease/angiogenin inhibitor 1)
- BBIP1 (BBSome interacting protein 1)
- TIPARP (TCDD inducible poly(ADP-ribose) polymerase)
- RALGDS (ral guanine nucleotide dissociation stimulator)
- TLR4 (toll like receptor 4)
- NALF2 (NALCN channel auxiliary factor 2)
- HLTF (helicase like transcription factor)
- GAR1 (GAR1 ribonucleoprotein)
- CIB2 (calcium and integrin binding family member 2)
- GP2 (glycoprotein 2)
- ERLIN1 (ER lipid raft associated 1)
- ARFIP1 (ARF interacting protein 1)
- AAK1 (AP2 associated kinase 1)
- HNRNPH2 (heterogeneous nuclear ribonucleoprotein H2)
- CAPRIN2 (caprin family member 2)
- CNOT6 (CCR4-NOT transcription complex subunit 6)
- DNASE1L1 (deoxyribonuclease 1 like 1)
- ATF7IP (activating transcription factor 7 interacting protein)
- DHDDS (dehydrodolichyl diphosphate synthase subunit)
- APOA1 (apolipoprotein A1)
- COPB2 (coat protein complex I subunit beta 2)
- AP1M2 (adaptor related protein complex 1 subunit mu 2)
- CTNNA1 (catenin alpha 1)
- TP53BP1 (tumor protein p53 binding protein 1)
- DOCK6 (dedicator of cytokinesis 6)

Gene set: CPC012 HA1E 6H-BRD-K98731749-10.0
